Gene set: BRD-K20123385_-666_MCF7_24.0_h_10.0_um
Species: Homo sapiens
Database: Harmonizome dataset LINCS L1000 CMAP Signatures of Differentially Expressed Genes for Small Molecules
Set type: small molecule perturbation
Association: gene-small molecule associations by differential expression of gene following small molecule perturbation
Measurement: gene expression by L1000 assay

Increased expression (40):
PECAM1, MB, H2BC5, MVP, IRF9, CDKN1A, SLC67A1, KRT23, H1-2, VAT1, APBB2, RNASE1, TPSAB1, PXDN, APOD, HMOX1, APOLD1, IFI27, COL11A1, 1060P11.3, CCN2, H2BC21, PIK3R3, DDIT4, CYP4B1,
LCN2, ANGPTL2, H3C10, TNNT1, VWF, SERPINF1, TPSB2, BEX4, AREG, H2AC6, ETS2, SDC1, COMP, GADD45A, SPRY1

Decreased expression (32):
- RFC2 (replication factor C subunit 2)
- ATAD2 (ATPase family AAA domain containing 2)
- PCNA (proliferating cell nuclear antigen)
- CTPS1 (CTP synthase 1)
- CDC25A (cell division cycle 25A)
- MKI67 (marker of proliferation Ki-67)
- TLR4 (toll like receptor 4)
- UBE2C (ubiquitin conjugating enzyme E2 C)
- CCNA2 (cyclin A2)
- RRM2 (ribonucleotide reductase regulatory subunit M2)
- LMO4 (LIM domain only 4)
- RFC3 (replication factor C subunit 3)
- IMPA2 (inositol monophosphatase 2)
- MYBL1 (MYB proto-oncogene like 1)
- TCIM (transcriptional and immune response regulator)
- FEN1 (flap structure-specific endonuclease 1)
- SMC2 (structural maintenance of chromosomes 2)
- CDK1 (cyclin dependent kinase 1)
- TFRC (transferrin receptor)
- TYMS (thymidylate synthetase)
- GINS2 (GINS complex subunit 2)
- DNAJA1 (DnaJ heat shock protein family (Hsp40) member A1)
- ATF5 (activating transcription factor 5)
- H2AX (H2A.X variant histone)
- HOPX (HOP homeobox)
- CDC6 (cell division cycle 6)
- DTL (denticleless E3 ubiquitin protein ligase adapter)
- TOP2A (DNA topoisomerase II alpha)
- MCM10 (minichromosome maintenance 10 replication initiation factor)
- H4C3 (H4 clustered histone 3)
- MELK (maternal embryonic leucine zipper kinase)
- AMD1 (adenosylmethionine decarboxylase 1)
